# trichostatin A-873

Organism: Homo sapiens
Source: Harmonizome dataset CMAP Signatures of Differentially Expressed Genes for Small Molecules
Set type: small molecule perturbation
Association: gene-small molecule associations by differential expression of gene following small molecule perturbation
Measurement: gene expression by microarray

Increased expression (99):
CDKN1C, FSCN1, AHNAK2, RPL3L, ALDOC, CRISPLD2, CAVIN1, RUNDC3B, ITPR1, ARMCX2, ST3GAL5, ZDHHC11, GTF2B, DNAJB4, STK17A, RTN2, CYLD, HSPA2, PIK3CD, RND1, SLC30A3, RGS2, DNAJC12, CCDC28A, DNAJC6,
RIPK4, TNFAIP3, NEDD9, AKAP12, LIMA1, DPYSL4, HEY1, RPS6KA5, HOXA1, RGL1, STARD5, TXNIP, THEMIS2, SYBU, EPOR, CYP46A1, SERPINB9, MAPRE2, HBEGF, ACSBG1, SYNE3, PRPH, GRK5, GARRE1, TUFT1,
WIPI1, EAF2, TBXA2R, CDKN2D, ULBP2, PADI3, DLX2, PER1, NPC1, CYP1A1, SAT1, GFPT2, CYP4F2, MAP1A, MAP1B, FKBP1B, SH3GL3, KIAA0513, SERPINI1, WDR19, SLC17A7, KIF13B, FOS, GLRX, DHRS2,
STON1, BAIAP3, CALCOCO1, CSRP2, CLGN, PDE4DIP, GEM, WDR47, CORO1A, SELENOP, TNFSF9, ZNF204P, FANCE, CXADR, TIPARP, ZCCHC24, KIF21B, ITM2C, GLS, ZBTB18, BAIAP2, EFNA3, PCDH9, SNAI2

Decreased expression (99):
SPIN1, NRIP1, XBP1, CHST15, STC2, CUL1, C9orf40, GTF2IRD1, BANP, REV1, EFNA1, POGK, TRAF5, ZIC1, BCAR3, FJX1, HOXC11, TRIM16, ASTE1, ESRP2, AMOTL2, MEPCE, NR2F2, ADNP, SFMBT1,
SMAD7, KEAP1, SMG9, TRIB3, TRPS1, BRINP3, COIL, SREK1, PPP4R3B, IRX5, PPP1R8, PHIP, NPY1R, MSL1, ACKR3, ZC3H4, LRP8, STBD1, CYREN, TLCD3A, CLK1, NUAK1, RASGRP1, ARHGEF5, TSKU,
IRS1, PRR15L, LHFPL2, CDC50B, CYP26A1, SRSF4, BRD1, C1orf216, TRIB1, CTCF, RHOBTB1, ZNF33B, GABPB1, AMIGO2, TENT4A, ASPSCR1, RBM23, IFNGR2, GMEB2, PPRC1, SETD1B, ZNF692, ZHX2, MYC, CBFA2T3,
SEMA4C, GABPA, ZNF239, FOXC1, TOE1, ZNF254, CTDSP1, NFKB1, JADE1, DKK1, PTBP2, PRNP, SCAF8, DUSP4, FOXA1, AP5S1, ARMCX5, GATA3, FOXD1, KIAA0753, CASD1, EGR3, TMEM268, INHBB
